Gene set: CPC018 SKB 24H-pd 102807-10.0
Species: Homo sapiens
Database: Enrichr library LINCS L1000 Chem Pert
Set type: genes differentially expressed after treatment with a drug or compound
Resource: https://clue.io/

Up-regulated or higher (52):
ACTG1, ADCY9, ATP2B1, BRD3OS, CEBPZ, CPNE6, CPOX, CYCS, CYP1A2, DDR2, DTNA, DUT, EDA2R, FKBP1A, HAVCR1, IGHM, ITGB2, KRT17, LDHC, LRTM1, MAP2K2, MEIS3P1, MT1G, MTMR7, NBR1,
NCR3, NOX4, NPEPL1, NQO2, NSUN6, NUDT21, PBX1, PKLR, PLEKHH3, PMEPA1, PRPSAP2, REEP4, RERE, RGS5, RPA1, RPL18, RREB1, SOX11, SYNRG, TDRD3, TLE6, WNT7A, WSB2, WWC2, YRDC,
ZNF362, ZNF821

Down-regulated or lower (57):
- AKT1 (AKT serine/threonine kinase 1)
- ALDOB (aldolase, fructose-bisphosphate B)
- AMIGO2 (adhesion molecule with Ig like domain 2)
- ANGEL2 (angel homolog 2)
- AOAH (acyloxyacyl hydrolase)
- AP3D1 (adaptor related protein complex 3 subunit delta 1)
- APOC4 (apolipoprotein C4)
- APRT (adenine phosphoribosyltransferase)
- ARFIP2 (ARF interacting protein 2)
- ARHGAP25 (Rho GTPase activating protein 25)
- ARMC9 (armadillo repeat containing 9)
- ARSL (arylsulfatase L)
- ARTN (artemin)
- ASB4 (ankyrin repeat and SOCS box containing 4)
- ASGR2 (asialoglycoprotein receptor 2)
- ASMT (acetylserotonin O-methyltransferase)
- ATP5MG (ATP synthase membrane subunit g)
- ATP6V0C (ATPase H+ transporting V0 subunit c)
- ATXN7L1 (ataxin 7 like 1)
- AURKA (aurora kinase A)
- AVEN (apoptosis and caspase activation inhibitor)
- BCAT2 (branched chain amino acid transaminase 2)
- BLK (BLK proto-oncogene, Src family tyrosine kinase)
- BRCA2 (BRCA2 DNA repair associated)
- C2 (complement C2)
- C6orf62 (chromosome 6 open reading frame 62)
- CACNB1 (calcium voltage-gated channel auxiliary subunit beta 1)
- CCDC25 (coiled-coil domain containing 25)
- CCDC92 (coiled-coil domain containing 92)
- CCKBR (cholecystokinin B receptor)
- CEBPE (CCAAT enhancer binding protein epsilon)
- COG2 (component of oligomeric golgi complex 2)
- CRY2 (cryptochrome circadian regulator 2)
- CYP1A1 (cytochrome P450 family 1 subfamily A member 1)
- DNAH3 (dynein axonemal heavy chain 3)
- EIF3M (eukaryotic translation initiation factor 3 subunit M)
- EIF5 (eukaryotic translation initiation factor 5)
- ERAP1 (endoplasmic reticulum aminopeptidase 1)
- F3 (coagulation factor III, tissue factor)
- FAM234B (family with sequence similarity 234 member B)
- HCG4 (HLA complex group 4)
- HCG4B (HLA complex group 4B)
- HEMK1 (HemK methyltransferase 1, mitochondrial release factors N(5)-glutamine)
- IFNA2 (interferon alpha 2)
- IGFBP3 (insulin like growth factor binding protein 3)
- IKBKE (inhibitor of nuclear factor kappa B kinase subunit epsilon)
- LOC100499177
- NALF2 (NALCN channel auxiliary factor 2)
- NPC1 (NPC intracellular cholesterol transporter 1)
- NPHS2 (NPHS2 stomatin family member, podocin)
- PAGR1 (PAXIP1 associated glutamate rich protein 1)
- PSME2 (proteasome activator subunit 2)
- RAB27A (RAB27A, member RAS oncogene family)
- RETREG2 (reticulophagy regulator family member 2)
- REX1BD (required for excision 1-B domain containing)
- SEC22B (SEC22 homolog B, vesicle trafficking protein)
- SLC25A16 (solute carrier family 25 member 16)
